Organism: Homo sapiens
Source: Enrichr library MCF7 Perturbations from GEO
Set type: genes differentially expressed in MCF7 cells after a perturbation
Resource: http://www.ncbi.nlm.nih.gov/geo/

Up-regulated or higher (444):
ABRACL, ACSL3, ACTR10, ACTR2, ACTR3, AGR3, AK3, AKR1C1, AKR1C2, AKR1C3, ALCAM, AMIGO2, ANAPC13, ANKRD50, ANXA2, ANXA2P2, AP2M1, AP3S1, APEX1, APPBP2, ARCN1, AREG, ARF4, ARHGAP36, ARL4A,
ARL6IP5, ARLN, ARMCX3, ARMCX6, ARPC1A, ARPC1B, ARPC2, ARPC3, ATP1B1, ATP5MC2, ATP5PB, ATP5PF, ATP6V1E1, ATP6V1F, ATP6V1G1, BAMBI, BAZ1A, BCAS2, BCLAF1, BEX3, BIRC6, BLOC1S2, BRIP1, BTBD1, BTF3,
BTG1, BUB3, BZW1, C14orf119, C17orf58, C1QBP, CA2, CAPZA1, CAV1, CAV2, CBX1, CBX3, CCDC47, CCNB1IP1, CCND1, CCNG1, CCNH, CCT2, CCT8, CD59, CD63, CDK2AP1, CEBPZ, CERS2, CETN2,
CHCHD1, CHMP2A, CHMP2B, CHMP3, CHURC1, CNBP, CNIH1, COL4A5, COPS5, COX16, COX7A2L, CREG1, CRNDE, CSDE1, CTR9, CWC15, CYCS, CYP1B1, DARS1, DBI, DCAF13, DDX1, DDX21, DDX3X, DDX5,
DECR1, DEK, DHX15, DKC1, DKK1, DLD, DNAJA1, DNAJA2, DNAJB11, DPM1, DPY30, DSP, DSTN, DYNC1I2, DYNLT3, EEF2, EEIG2, EID1, EIF1AX, EIF2A, EIF2S2, EIF2S3, EIF3A, EIF3D, EIF3E,
EIF3H, EIF3L, EIF3M, EIF4A2, EIF4B, EMC2, EMP2, ENOPH1, EPB41L4A-AS1, EPCAM, EPRS1, ERH, ETFA, EVL, FAM217B, FAM8A1, FDX1, GABARAPL2, GALNT7, GAS5, GGCT, GHITM, GLA, GNG10, GNG5,
GOLGA5, GPD1L, GSKIP, GTF3C6, GYG1, H2AC19, H2AC6, H2BC12, H2BC12L, HACD3, HAT1, HIF1A, HIGD1A, HMGN3, HNRNPA2B1, HNRNPA3, HSP90AA1, HSP90AB1, HSP90B1, HSPA8, HSPE1, IARS1, IDI1, IPO7, ISCU,
ISOC1, ITGAV, ITM2B, KIF5B, KPNA2, KPNB1, KTN1, KYNU, LAMP2, LAMTOR5, LAP3, LAPTM4A, LOC728825, LONRF2, LUC7L3, LXN, LYRM1, MAGED1, MAL2, MALAT1, MAN2A1, MAPK6, MDH1, ME1, MFSD1,
MGP, MGST1, MICU2, MORF4, MORF4L1, MORF4L2, MRFAP1, MRFAP1L1, MRPL3, MRPL32, MRPL33, MRPL36, MRPL50, MRPS21, MRPS23, MSMO1, MT-CO3, MTIF2, MYL12B, MYO5C, MYO6, NAA50, NACA, NAE1, NAP1L1,
NARS1, NAT1, NBN, NCKAP1, NDUFA1, NDUFA12, NDUFA5, NDUFB3, NDUFV2, NECAB1, NEDD8, NHERF1, NOP10, NOP58, NPTN, NPY1R, NRAS, NRCAM, NRIP1, NSA2, NT5C3A, OSR2, OST4, PABPC3, PABPC4,
PAIP2, PAPSS2, PARD6B, PARK7, PBDC1, PCNA, PDCD10, PDCL3P4, PDHB, PERP, PIGP, PIK3R1, PLEKHB2, PLK2, PLOD2, PMPCB, PNN, POMP, POP5, PPA1, PPP3CA, PRKAR1A, PRMT6, PSMA1, PSMA4,
PSMC6, PSMD12, PSMD14, PSMG1, PTP4A1, PTPRK, PTRH2, RAB1A, RAB6C, RAD21, RAMAC, RAN, RAP2C, RARS1, RASEF, RASGRP1, RBBP7, RBBP8, RBM25, RCN2, RDH11, RDX, REEP5, RHOBTB3, RHOC,
RNASEK, RND3, RNF11, ROBO1, RPL11, RPL14, RPL17, RPL19, RPL22, RPL22L1, RPL23, RPL26, RPL3, RPL34, RPL36AL, RPL4, RPL6, RPS27A, RPS27L, RPS6KB1, RRAGA, RRM2B, RSL24D1, RTL8C, RTN4,
RTRAF, S100A10, S100A11, SACK1B, SBDS, SCOC, SCP2, SDCBP, SEC11A, SEC31A, SEC61G, SELENOF, SELENOS, SEM1, SEMA3C, SERBP1, SERINC1, SERINC5, SERPINA3, SETP4, SF3B1, SH3BGRL, SH3BP5, SH3YL1, SHLD2,
SHTN1, SKA2, SLC19A2, SLC25A6, SLC27A6, SLC38A1, SLC38A2, SLC6A14, SLC7A2, SLTM, SMIM15, SMIM26, SMS, SNHG1, SNHG19, SNHG32, SNHG6, SNHG8, SNRPD1, SNRPD3, SNX3, SOD1, SPAG7, SPCS1, SPPL2A,
SRP14, SRP19, SRP72, SRP9, SSB, SSR1, STC1, STK39, SUCLA2, SUCO, SULF2, SUMO1, SYT1, SYTL2, SYTL5, TAF7, TATDN1, TAX1BP1, TCEAL1, TCEAL3, TCEAL4, TERF2IP, THOC2, THOC7, TIGAR,
TIMMDC1, TM2D3, TMBIM4, TMEM14A, TMEM192, TOMM20, TOMM7, TOP1, TOP2B, TPD52, TPD52L1, TPRKB, TSLIG1, TTC3, TUBD1, TVP23B, UBA2, UBE4A, UBL3, UBR7, UBXN4, UCHL3, UFC1, UGDH, UGP2,
UQCRB, UQCRC2, UQCRFS1, USP32, USP32P2, UTP3, VAMP7, VAMP8, VBP1, WWP1, XPOT, YME1L1, YWHAG, ZC3H15, ZFAS1, ZFYVE21, ZNF217, ZNG1A, ZNG1F

Down-regulated or lower (156):
RPS3A, MDH2, RPL32, NDUFAB1, ATRAID, KRT18, HMGB1, COX6C, ID2, UQCRQ, BCAS3, CIAO2B, CHCHD2, TPT1, SAC3D1, PAFAH1B3, RPLP0, RPL13AP6, HMGN2, RPS17, RACK1, CDK4, RPS2, UBC, RPL24,
EEF1A1, TUBB3, H4C3, FTL, SNRPG, TFF1, ACTB, H3-3B, ATP5F1E, TUBB4B, EEF1A1P9, KRT19, ANAPC11, RPL41, SLC25A5, TUBA1C, RPS15, WDR54, RPL36, CTBP2, MT-CO2, EEF1G, RPS19, PTGES3, RCC2,
RPS16, RPS21, DDX39A, RPL8, NDUFB11, RPS27, OAZ1, HSPB1, RPL18AP3, H3P6, NDUFB1, NDUFS5, RPS15A, DCXR, MT-CO1, RPS29, RPL9, UQCR10, CLDN7, MT-ND2, DYNC2I2, RPS4X, AHCY, TMA7, ALDOA,
PRR11, TPI1, ECHS1, NET1, TUBB, ID1, NME1, NHP2, YWHAQ, ODC1, RPS3, IER3, ACTG1, HUWE1, LGALS3, H2AZ1, BLVRB, WAC-AS1, UBE2S, RPL30, RPL21, FTH1P5, RPS26, SLIRP, PPIB,
TUBA1B, SAPCD2, PUF60, HSPA1A, RPL27A, SNRNP25, S100P, RPL39, RPA3, RPL12, PSMB6, EIF4A1, POLE3, RPS20, MCM7, DCAF6, RPS18, CEBPB, H2AX, COX8A, H2AJ, POLR2J, SFN, RPL28, TUBA1A,
B3GALNT1, RPL37A, RPL36A, AGR2, FAU, POLR2I, RPSA, KRT8, PPP1CA, PTMA, SNRPD2, ALYREF, S100A16, RPLP1, RPS11, NACA4P, POP7, TMSB4X, TK1, HSPA1B, TMSB10, GAPDH, H1-0, PSMB3, RPL23A,
JTB, CLIC1, RPL35, RPS7, MT-ND3, CFL1

Gene set: CASP8 siRNA 96 hrs GSE53668 mcf7:295
Study: GSE53668
